Gene list: CPC014 A375 6H-s1019-10.0
Species: Homo sapiens
Database: Enrichr library LINCS L1000 Chem Pert
Set type: genes differentially expressed after treatment with a drug or compound
Resource: https://clue.io/

Up-regulated or higher (42):
- HSD17B11 (hydroxysteroid 17-beta dehydrogenase 11)
- OLFML2B (olfactomedin like 2B)
- AOX1 (aldehyde oxidase 1)
- HHLA1 (HHLA1 neighbor of OC90)
- ELK4 (ETS transcription factor ELK4)
- CEBPD (CCAAT enhancer binding protein delta)
- GNRHR (gonadotropin releasing hormone receptor)
- DICER1 (dicer 1, ribonuclease III)
- CLEC16A (C-type lectin domain containing 16A)
- ST3GAL6 (ST3 beta-galactoside alpha-2,3-sialyltransferase 6)
- EMILIN1 (elastin microfibril interfacer 1)
- EPS8 (EGFR pathway substrate 8, signaling adaptor)
- ATP6V1E1 (ATPase H+ transporting V1 subunit E1)
- MELK (maternal embryonic leucine zipper kinase)
- CAP2 (cyclase associated actin cytoskeleton regulatory protein 2)
- MAIP1 (matrix AAA peptidase interacting protein 1)
- DSP (desmoplakin)
- NR2F6 (nuclear receptor subfamily 2 group F member 6)
- RNF34 (ring finger protein 34)
- PTK2B (protein tyrosine kinase 2 beta)
- HSPH1 (heat shock protein family H (Hsp110) member 1)
- DSG2 (desmoglein 2)
- SHB (SH2 domain containing adaptor protein B)
- AP1S1 (adaptor related protein complex 1 subunit sigma 1)
- ITGB3 (integrin subunit beta 3)
- ADH5 (alcohol dehydrogenase 5 (class III), chi polypeptide)
- KRT31 (keratin 31)
- INVS (inversin)
- NPBWR2 (neuropeptides B and W receptor 2)
- PNLIPRP2 (pancreatic lipase related protein 2 (gene/pseudogene))
- C2CD5 (C2 calcium dependent domain containing 5)
- EHD1 (EH domain containing 1)
- PSMD10 (proteasome 26S subunit, non-ATPase 10)
- NRSN2 (neurensin 2)
- ELAC2 (elaC ribonuclease Z 2)
- RARB (retinoic acid receptor beta)
- NQO2 (N-ribosyldihydronicotinamide:quinone dehydrogenase 2)
- NAV2 (neuron navigator 2)
- PMP22 (peripheral myelin protein 22)
- CCDC25 (coiled-coil domain containing 25)
- NRTN (neurturin)
- TRIM13 (tripartite motif containing 13)

Down-regulated or lower (49):
ABAT, ABCA1, ABHD2, ABHD6, ACSBG1, AGL, ANO10, APLNR, ASB4, ATG9A, ATP2B2, ATP6V0A1, BCAT1, BICD2, BMAL1, CACNA1C, CAD, CALU, CARMIL1, CCHCR1, CCL5, CDKN2D, CENPS, COPE, COPZ1,
CPNE6, CREB3L1, CTAG2, CTNNA1, DHRS12, EHMT1, ETF1, FHL1, FOLR3, GABRR2, HLA-DMA, ID4, JPT2, LETM1, LINC01565, LSR, MTERF3, OXA1L, PTPN1, PTPRF, RUVBL1, SNHG20, TCEA2, TOX4
